Gene set: CPC014 HT29 6H-s1003-10.0
Species: Homo sapiens
Database: Enrichr library LINCS L1000 Chem Pert
Set type: genes differentially expressed after treatment with a drug or compound
Resource: https://clue.io/

Up-regulated or higher (131):
ACAA2, ACKR1, AHNAK, APOA1, ASB4, ATG3, ATOSB, ATP1B2, ATP2A3, B4GALT4, BFSP1, BRD3OS, C2orf68, CALY, CAPG, CAPN9, CAPZA2, CCND3, CD24, CD40, CEP104, CEP68, CHML, CLCN4, CLCNKB,
CLU, COX7C, CRB1, CREBBP, CTRB2, DCAF11, DDX28, DNAH6, DNAI2, DPF2, DPY19L4, DYNC1LI2, EBF2, EHD2, ELK3, ENDOU, ENSA, EPS15, FAM234B, FBXL12, FN1, FOXN1, GM2A, GYG2, HNRNPA3,
HSPG2, HUNK, HUS1, ICAM2, IDH3B, IER3IP1, IFT81, IGFBP1, IL12A, INF2, INPP5B, ITCH, ITGA2, ITGA2B, ITGA5, ITGA6, ITGB4, ITPK1, ITPR1, KIF17, KRIT1, KRT4, LAMB4, LEPR, LHCGR,
LILRB3, LMX1B, LOC644450, LOX, LPCAT4, MAP2K7, MAP3K3, MIA2, MIS18A, MLNR, MOG, NEU2, NFIB, NOX4, NPAS1, NPAT, NR0B1, NR0B2, NR2E3, OPRM1, P2RY13, PGRMC1, PIN1P1, PNLIPRP2, PPIB,
PPP2R5D, PROM1, PRPF18, PVALB, PVR, RBMX, RENBP, RRN3P1, SEC23A, SHTN1, SLC26A1, SPAG7, SRCAP, ST8SIA3, SYNRG, TAF4, TANC2, TCF12, TGFB1, TMEM156, TMPRSS3, TMT1A, TUBA1B, UCP3, WASHC3,
WFDC8, WSB1, XPNPEP2, ZBTB24, ZKSCAN4, ZNF148

Down-regulated or lower (110):
ABCA5, ABCA6, ABR, ACRV1, ACTL8, ADIPOR2, ADM, ADRB3, AKR1C1, ALDH1A2, ALG5, AMBN, AP3S2, APOBR, APP, APPBP2, ARHGAP25, ASIC2, ASPHD1, BABAM2, BFAR, BMP15, BNIP3L, CAB39, CALM1,
CAPZB, CASP3, CCDC40, CCL11, CCR9, CENPM, CEP83, CHIC2, CHRNG, CIAPIN1, CISD1, COG7, CREBZF, CREM, CROCC, CRY2, CRYGC, CX3CR1, CYLD, CYP4A11, DAG1, DAO, DDIT4, DDR1, DDR2,
DDX3X, DENR, DLG5, DR1, EBP, EGFR, EHD1, EPB41L1, ETFB, EVI2A, EYA2, F7, FAM13A, FBXO11, FERMT2, FOXO4, FPR2, FPR3, FZD8, GATA3, GDPD5, GHITM, GID4, GPER1, HCN4,
HGSNAT, HPRT1, IFNA21, IL1B, ITGB3, JADE2, KCNF1, KLHL21, KLHL22, LHX1, MAMLD1, MISP, MYO10, NPRL2, NR1I2, NR2F6, NR4A3, OSGIN1, PCM1, PMPCA, PNLIPRP2, PPP1R17, SGCB, SLITRK2, SMC1A,
SMIM2, ST3GAL6, TCERG1, TFDP1, VAPB, ZNF318, ZSCAN5A, ZSWIM1, ZWILCH, ZWINT
